# CPC007 VCAP 6H-mls-0390979-10.0

Organism: Homo sapiens
Source: Enrichr library LINCS L1000 Chem Pert
Set type: genes differentially expressed after treatment with a drug or compound
Resource: https://clue.io/

Up-regulated or higher (22):
ISOC1 RPA1 PKLR RRAGA DTX2 TOMM70 IL16 ZFAND5 WNT7A DKFZP434A062 ZNF83 WSB2 NPEPL1 CUL4B ATP4B ITGB3 REEP4 TAF6 HSPG2 NPAS2 TBC1D31 AOX1

Down-regulated or lower (23):
ADAMTS7, ANKRD12, APOE, ARID1A, ATG12, CASKIN2, CCDC144A, CCL5, CD81, CEP97, CLN3, CSTF1, CTNNA1, EHMT1, EP300, FYN, GFAP, IDH2, LMF2, MPC2, PAK4, PGRMC1, PLS1
